Organism: Mus musculus
Source: Enrichr library Drug Perturbations from GEO
Set type: genes differentially expressed after treatment with a drug or compound
Resource: http://www.ncbi.nlm.nih.gov/geo/

Up-regulated or higher (399):
1700024G13Rik, 1810010H24Rik, 5730408K05Rik, 9530009G21Rik, AB010352, Actg2, Adck1, Adh7, Adipoq, Adrb3, Agbl4, Agr2, Agr3, AK129341, Ak7, Ak8, Alas2, Alox15, Mak, Aoc1, Aox1, AY036118, B130024G19Rik, B3galt2, B930036N10Rik,
Bank1, Bbof1, BC031361, BC048546, BC094916, Bche, Bcl11a, Blk, Blnk, Bmpr1b, Bpifa1, Bpifb1, Btla, Ca3, Calml4, Casq2, Ccdc137, Ccdc30, Ccdc62, Ccr6, Cd180, Cd19, Cd22, Cd37, Cd55b,
Cd79a, Cd79b, Cd83, Cdk5rap1, Cdkl4, Cep70, Ces1f, Cfap126, Cfap144, Cfap206, Cfap299, Cfap46, Cfap47, Cfap54, Cfap61, Cfap65, Cfap77, Chad, Chrm2, Chst3, Cibar2, Cimap3, Cimip2c, Clca1, Cldn10,
Clec3b, Clhc1, Clxn, Cmah, Cnksr2, Cnn1, Cox7a1, Cox7c-ps1, Cox8b, Ctxn1, Cxcr5, Cyp1a1, Cyp2a5, Cyp2s1, Cyp4a12a, Cyp4a12b, Cyp4f15, Cytl1, D130062J21Rik, D930020B18Rik, Dapl1, Daw1, Cr2, Des, Dnaaf11,
Dnaaf6, Dnah3, Dnah5, Dnai3, Dnai4, Dnajb13, Dpep1, Ebf1, Ednrb, Efcab10, Elmod1, Eno4, Erich3, Etfbkmt, Fabp3, Fabp4, Faim2, Fam13a, Fam161a, Fam3d, Fbxl13, Fcmr, Fcrl5, Fcrla, Fcrl1, Fetub,
Fgfbp1, Fibin, Fign, Fmo2, Fmo3, Fxyd3, Gabrp, Gcnt1, Gemin7, Glp1r, Gm10509, Gm12695, Gm4884, Gmnc, Gpr174, Gpx2, Gsta3, Gsta5, Gstm2, Gsto1, Gvin-ps3, Gvin-ps6, Gvin1, H2-Eb2, H2-Ob,
H2ac15, H4c6, Hamp, Hcst, Hspb6, Hspb7, Hydin, Ifi208, Ifna13, Igh-VX24, Igha, Ighm, Ighv1-26, Ighv1-72, Ighv14-2, Ighv3-6, Igk-V1, Igk-V28, Igkc, Igkv1-117, Igkv19-93, Igkv4-59, Igkv4-68, Igkv4-80, Igkv6-20,
Igkv6-23, Iglc3, Il5ra, Inmt, Iqcg, Iqub, Itga8, Itprid1, Jchain, Kcnj3, Kcnmb2, Kcnrg, Kif21a, Klhl38, Klra5, Kmo, Kndc1, Lamtor4, Lax1, Ldhb, Lgals2, Lgr6, Liat1, LOC433053, LOC637260,
Lrrc10b, Lrrc26, Lrrc36, Lrriq1, Ly6d, Lypd2, Map1b, Mapre3, Mb, Meig1, Mir100hg, Mir10a, Mir142, Mir145a, Mir15a, Mir181a-1, Mir181b-1, Mir186, Mir200b, Mir29b-1, Mir32, Mir340, Mir350, Mir421, Mir505,
Mir99a, Mirlet7d, Mlip, Mrpl22, Ms4a1, Muc5b, Mustn1, Myh6, Myl3, Myl4, Myl7, Myl9, Myoz2, Mzb1, Ncs1, Ndrg2, Ndufa6, Nek5, Nop10, Nppa, Ogn, Or10ad1c, Or2l13, Or5v1b, Or6c76b,
Or8g18, Or8k20, P2ry10, Pax5, Pclo, Pcolce2, Pcp4l1, Pdlim3, Per3, Pir, Pla2g2d, Platr25, Pllp, Pln, Pofut4, Rbp4, Pon1, Porcn, Pou2af1, Pou2f2, Ppargc1a, Ppil6, Ppp1r42, Ppp4r4, Prg4,
Prr5, Ptpru, Ptprz1, Rabl2, Rarb, Rasgrp2, Reep6, Retn, Rgs22, Riiad1, Rilpl2, Rn4.5s, Rnu12, Rnu1b6, Rp1, Rpl34, Rpl35, Rpl39, Rprl1, Rprl2, Rprl3, Rps28, Rsph4a, Rtl8c, Sash3,
Saxo2, Sbspon, Scarna13, Scarna8, Scgb1c1, Scgb3a1, Scn3a, Scube2, Selenbp2, Selenok, Serpinb12, Serpinb1a, Siglecg, Six1, Slamf6, Slc10a5, Slc23a1, Slc4a5, Slc5a8, Slitrk6, Smpx, Snhg11, Snora16a, Snora21, Snora23,
Snora28, Snora3, Snora31, Snora33, Snora41, Snora44, Snora52, Snora61, Snora69, Snora73a, Snora73b, Snora74a, Snora7a, Snord104, Snord116, Snord118, Snord3a, Snord3b4, Snord49b, Snord53, Snord57, Snord68, Snord82, Sntn, Sox11,
Spa17, Spag17, Spag6, Spata18, Spef2, Spib, Spmip6, St6gal1, Stap1, Sult1a1, Sult1d1, Susd1, Syt5, Tcra-V22.1, Tecrl, Tekt4, Terc, Tespa1, Tex26, Tff2, Timp4, Tmem232, Tmem53, Tmsb15l, Tnfrsf13c,
Tnni3, Tnnt2, Traf3ip3, Trdn, Treml2, Tsc22d3, Ttc14, Ttc6, Ttc9, Ttll6, V165-D-J-C mu, Vamp2, Vaultrc5, Vmn1r24, Vpreb3, Vtcn1, Wdr93, Zbtb16, Zfp600, Zfp750, Zfp882, Zfp950, Zfp983

Down-regulated or lower (201):
Adam34l Adgre4 Adgrg7 Ager Akap5 Aldoc Anxa1 Anxa5 Apol11b Apol6 App Areg Atp6v1e1 Bst1 C1s1 C1s2 Capns1 Capns2 Ccl2 Ccl3 Ccl7 Ccn1 Ccrl2 Cd177 Cd300ld
Cdkn2b Cebpb Ch25h Chchd2 Chi3l1 Chil3 Chl1 Clcn5 Cldn18 Clec4a3 Clec4e Clec4n Clec5a Clu Cndp2 Coro1c Coxfa4l3 Cripto Ctps1 Cxcl10 Cxcl15 Cxcl2 Cxcl5 Cxcr2 Cyp2d11
Cyp7b1 Ear1 Ear12 Edf1 Egfl6 Eif1ad15 Enc1 Enpep Eva1a F10 Fbxl5 Fcgr1 Fcgr4 Flrt3 Fpr1 Fpr2 Fst Ftcd Ftl1 Galr1 Gbp2 Gbp6 Gja1 Glipr2 Gm12250
Gm5150 Gpr84 Gprc5a Gzmb H4c11 Has2 Hbegf Hmgn1 Hoxd1 Hs2st1 Hsd11b2 Htr2b Icam1 Ido1 Ier3 Ifi202b Ifit1 Ifit2 Ifit3b Igsf6 Il1b IL1F9 Il1rn Inhba Itgam
Itgb6 Itm2a Kcnj14 Kcnj2 Klra2 Lamb3 Lamc2 Lamp3 Lcn2 Marco Med18 Micos10 Mlkl Mmp8 Mrgpra2a Ms4a4a Msmo1 Msn Msr1 Msrb1 Ndnf Nuf2 Nxt2 Oas3 Ociad2
Olr1 Or13a27 Or4c52 Or52a24 Or52s1b Or5a3 Or6c8 Or6c8b Or9g3 Ostf1 Pals1 Pcyox1 Phlda1 Pilrb1 Pilrb2 Pla1a Pls3 Pomp Prim1 Prkar2a Prmt8 Ptgs2 Rab32 Rbm31y Ros1
Rrs1 S100a8 S100g Saa3 Saa4 Scp2d1 Sectm1b Sema3a Serpinb10 Serpinb6a Serpinb9 Serpine1 Serpine2 Serping1 Sfrp1 Sftpa1 Slc1a2 Gda Slc26a4 Slc34a2 Slc6a14 Slc7a8 Slfn4 Smpdl3b Snord1b
Snord73a Acat2 Sprr1a Sptlc2 Ssr3 Stx12 Tarm1 Tgfbi Thbs1 Tifa Timp1 Tlr2 Tnfaip2 Tnfrsf9 Tnip3 Tpi1 Tpmt Tram1l1 Trav7-4 Trbv1 Trem1 Trem3 Tubb6 Ubd Uprt
Vnn1

Gene list: pyrazinamide 1046 mouse GSE48027 sample 3325
Study: GSE48027
